MGS768 Murine age12wk quad high fat diet v WT GSE8524
Mus musculus, Enrichr library SysMyo Muscle Gene Sets

Study: GSE8524
Set type: genes differentially expressed in disease samples or models against controls
Resource: http://sys-myo.rhcloud.com/

Down-regulated or lower (114):
Fbxo31 Naa25 Clu Gpcpd1 Rora Dym Rpl39l Cebpd Fasn Psmd7 Kcnc4 Vps33a Gpx3 Cbfb Hapstr1 C9orf72 Itga4 Mpdz Creg1 Rabep1 BC052040 Elmod2 Ripor2 Mapkapk3 Tsc22d3
Crebrf Bcat2 Sms Casr Metap2 Psma1 Adhfe1 Mipep Plekha2 Slc25a44 Zbtb16 C3 Tmem38a Cd163 Akt2 Atl2 Ctsd Arel1 Tmcc3 Bmp5 Hsdl1 Jph2 Sqstm1 Dkk3 Bckdhb
Ak4 Kcnj11 Senp6 Hsph1 Vamp5 Kctd20 Psme4 Atp6v0a1 Prune1 Cul1 Tsr1 Ppp4r2 Gtf3c3 Acsl3 Klf15 Pck1 Ide Acadsb Top1mt Glul Strn3 C2cd2 Fbxo32 Zcchc24 Asb2
Arxes2 Acvr2a Ndrg2 Ccrl2 Shisa2 Pcca Ccng2 Chac1 Tmcc1 Stat5b Mospd1 Nudt4 AI607873 Cidec Dusp7 Slc43a1 Mylk2 Cd209a Rab40b Pgm2l1 Pik3ip1 Psmd1 Alpk2 Tbx1 Exoc7
Rbl2 Psip1 Ube2v2 Zfand3 Ubc Bbs5 Irgm2 Tpx2 Sesn1 Nol8 Sar1b Thrsp L2hgdh Htatip2
